# CPC006 PC3 24H-BRD-A41451487-160.0

Organism: Homo sapiens
Source: Enrichr library LINCS L1000 Chem Pert
Set type: genes differentially expressed after treatment with a drug or compound
Resource: https://clue.io/

Up-regulated or higher (31):
ADH5 AK2 APC2 ASCL3 ASRGL1 ATXN1 ATXN7L1 B9D2 C2CD5 CASKIN2 CDH3 CDHR1 CLN5 CRYZ DYNC2LI1 EFCAB11 EIF1AX EPAS1 ERLIN1 GHR GLRA3 GRID2 GTF2H3 IFI44L IGHM
LMO4 MAIP1 MOG PTK2B SNCA UTP25

Down-regulated or lower (5):
ETAA1, GLB1L, ZSCAN12, ZSCAN16, ZYX
